Organism: Mus musculus
Source: Enrichr library RummaGEO DrugPerturbations 2025
Set type: genes differentially expressed after treatment with a drug or compound
Resource: https://rummageo.com/

Down-regulated or lower (11):
Zap70 Izumo1r Cd27 Slain1 Bcl11b Sostdc1 Myo3b Il21 Cd247 Spink5 Cxcr5

Gene list: GSE241862 0 V 1 CABOZANTINIB MOUSE
Study: GSE241862
